BMS-195614
Homo sapiens, Harmonizome dataset LINCS L1000 CMAP Chemical Perturbation Consensus Signatures

Set type: small molecule perturbation
Association: gene-small molecule associations by differential expression of gene following small molecule perturbation
Measurement: gene expression by L1000 assay

Increased expression (5):
EPHB2, HYAL4, PCNA, HSD11B2, PAK1

Decreased expression (3):
- SNAP25 (synaptosome associated protein 25)
- HSPA8 (heat shock protein family A (Hsp70) member 8)
- NR3C1 (nuclear receptor subfamily 3 group C member 1)
